Organism: Homo sapiens
Source: Enrichr library LINCS L1000 Chem Pert
Set type: genes differentially expressed after treatment with a drug or compound
Resource: https://clue.io/

Up-regulated or higher (98):
- ACTB (actin beta)
- ADCYAP1 (adenylate cyclase activating polypeptide 1)
- ADH5 (alcohol dehydrogenase 5 (class III), chi polypeptide)
- ADRA2A (adrenoceptor alpha 2A)
- AKR1C2 (aldo-keto reductase family 1 member C2)
- AMDHD2 (amidohydrolase domain containing 2)
- AP1S1 (adaptor related protein complex 1 subunit sigma 1)
- APEH (acylaminoacyl-peptide hydrolase)
- APMAP (adipocyte plasma membrane associated protein)
- APOE (apolipoprotein E)
- ARHGEF3 (Rho guanine nucleotide exchange factor 3)
- ASCL3 (achaete-scute family bHLH transcription factor 3)
- ATF1 (activating transcription factor 1)
- ATP2B1 (ATPase plasma membrane Ca2+ transporting 1)
- ATXN10 (ataxin 10)
- BEX4 (brain expressed X-linked 4)
- BUB1 (BUB1 mitotic checkpoint serine/threonine kinase)
- CACNA1D (calcium voltage-gated channel subunit alpha1 D)
- CALM1 (calmodulin 1)
- CASKIN2 (CASK interacting protein 2)
- CAV2 (caveolin 2)
- CAV3 (caveolin 3)
- CBLL1 (Cbl proto-oncogene like 1)
- CCNA2 (cyclin A2)
- CDC14A (cell division cycle 14A)
- CDC14B (cell division cycle 14B)
- CDH3 (cadherin 3)
- CEP72 (centrosomal protein 72)
- CEP76 (centrosomal protein 76)
- CFH (complement factor H)
- CHMP4A (charged multivesicular body protein 4A)
- CNKSR1 (connector enhancer of kinase suppressor of Ras 1)
- COL1A1 (collagen type I alpha 1 chain)
- COL1A2 (collagen type I alpha 2 chain)
- COL4A3 (collagen type IV alpha 3 chain)
- COPS7A (COP9 signalosome subunit 7A)
- CORIN (corin, serine peptidase)
- CPD (carboxypeptidase D)
- CROCC (ciliary rootlet coiled-coil, rootletin)
- CYP2R1 (cytochrome P450 family 2 subfamily R member 1)
- DBH (dopamine beta-hydroxylase)
- DHRS7 (dehydrogenase/reductase 7)
- DNMT3L (DNA methyltransferase 3 like)
- DSC2 (desmocollin 2)
- DSE (dermatan sulfate epimerase)
- DSG1 (desmoglein 1)
- DST (dystonin)
- EDEM3 (ER degradation enhancing alpha-mannosidase like protein 3)
- EHD1 (EH domain containing 1)
- EMC7 (ER membrane protein complex subunit 7)
- EPN2 (epsin 2)
- EPOR (erythropoietin receptor)
- ESR2 (estrogen receptor 2)
- ETV2 (ETS variant transcription factor 2)
- EZH1 (enhancer of zeste 1 polycomb repressive complex 2 subunit)
- FAM53C (family with sequence similarity 53 member C)
- FRY (FRY microtubule binding protein)
- FZD3 (frizzled class receptor 3)
- GRID2 (glutamate ionotropic receptor delta type subunit 2)
- GRM4 (glutamate metabotropic receptor 4)
- GTF2F1 (general transcription factor IIF subunit 1)
- GTSE1 (G2 and S-phase expressed 1)
- H4C1 (H4 clustered histone 1)
- HERC5 (HECT and RLD domain containing E3 ubiquitin protein ligase 5)
- HLA-DRA (major histocompatibility complex, class II, DR alpha)
- HNRNPH3 (heterogeneous nuclear ribonucleoprotein H3)
- HSD17B11 (hydroxysteroid 17-beta dehydrogenase 11)
- IGHM (immunoglobulin heavy constant mu)
- JUN (Jun proto-oncogene, AP-1 transcription factor subunit)
- KCNK5 (potassium two pore domain channel subfamily K member 5)
- KIF2C (kinesin family member 2C)
- LILRB3 (leukocyte immunoglobulin like receptor B3)
- LINC03124 (long independently transcribed non-coding RNA 3124)
- LOXL1 (lysyl oxidase like 1)
- MAIP1 (matrix AAA peptidase interacting protein 1)
- MNAT1 (MNAT1 component of CDK activating kinase)
- NEU2 (neuraminidase 2)
- NOTCH1 (notch receptor 1)
- OR2B2 (olfactory receptor family 2 subfamily B member 2)
- PCK2 (phosphoenolpyruvate carboxykinase 2, mitochondrial)
- PHKB (phosphorylase kinase regulatory subunit beta)
- PKP3 (plakophilin 3)
- PLCE1 (phospholipase C epsilon 1)
- POLE2 (DNA polymerase epsilon 2, accessory subunit)
- PRKAG2 (protein kinase AMP-activated non-catalytic subunit gamma 2)
- PRPH (peripherin)
- PTGDR (prostaglandin D2 receptor)
- PTK2B (protein tyrosine kinase 2 beta)
- RASGRP2 (RAS guanyl releasing protein 2)
- SDHAF3 (succinate dehydrogenase complex assembly factor 3)
- SMC1A (structural maintenance of chromosomes 1A)
- SNCA (synuclein alpha)
- SPACA9 (sperm acrosome associated 9)
- TRAP1 (TNF receptor associated protein 1)
- TRAPPC3 (trafficking protein particle complex subunit 3)
- UBQLN2 (ubiquilin 2)
- UNC93B1 (unc-93B1 regulator of TLR signaling)
- VWA7 (von Willebrand factor A domain containing 7)

Down-regulated or lower (118):
- SACK1E (scaffolding CK1 anchoring protein E)
- ASB8 (ankyrin repeat and SOCS box containing 8)
- ANKLE2 (ankyrin repeat and LEM domain containing 2)
- AHCYL2 (adenosylhomocysteinase like 2)
- DLX4 (distal-less homeobox 4)
- CYP2C9 (cytochrome P450 family 2 subfamily C member 9)
- OXCT1 (3-oxoacid CoA-transferase 1)
- GABPB1 (GA binding protein transcription factor subunit beta 1)
- C2CD2 (C2 calcium dependent domain containing 2)
- ADGRA2 (adhesion G protein-coupled receptor A2)
- ATP5MJ (ATP synthase membrane subunit j)
- H2BC9 (H2B clustered histone 9)
- MYL9 (myosin light chain 9)
- BZW1 (basic leucine zipper and W2 domains 1)
- NTRK2 (neurotrophic receptor tyrosine kinase 2)
- LSR (lipolysis stimulated lipoprotein receptor)
- HADHA (hydroxyacyl-CoA dehydrogenase trifunctional multienzyme complex subunit alpha)
- ARL1 (ARF like GTPase 1)
- NRAS (NRAS proto-oncogene, GTPase)
- FERMT2 (FERM domain containing kindlin 2)
- APPBP2 (amyloid beta precursor protein binding protein 2)
- SATB1 (SATB homeobox 1)
- STAT5B (signal transducer and activator of transcription 5B)
- CDH18 (cadherin 18)
- NENF (neudesin neurotrophic factor)
- DSCC1 (DNA replication and sister chromatid cohesion 1)
- ARHGEF40 (Rho guanine nucleotide exchange factor 40)
- WASF3 (WASP family member 3)
- FXYD3 (FXYD domain containing ion transport regulator 3)
- AURKA (aurora kinase A)
- PHGDH (phosphoglycerate dehydrogenase)
- COX5B (cytochrome c oxidase subunit 5B)
- PPP1R13B (protein phosphatase 1 regulatory subunit 13B)
- GPLD1 (glycosylphosphatidylinositol specific phospholipase D1)
- MAPKAPK2 (MAPK activated protein kinase 2)
- ATP6V1D (ATPase H+ transporting V1 subunit D)
- ALAD (aminolevulinate dehydratase)
- CCNP (cyclin P)
- EIF4G1 (eukaryotic translation initiation factor 4 gamma 1)
- PSME2 (proteasome activator subunit 2)
- EIF3H (eukaryotic translation initiation factor 3 subunit H)
- GK (glycerol kinase)
- ASNS (asparagine synthetase (glutamine-hydrolyzing))
- CNOT4 (CCR4-NOT transcription complex subunit 4)
- DEGS1 (delta 4-desaturase, sphingolipid 1)
- ANKRD36BP2 (ankyrin repeat domain 36B pseudogene 2)
- CTSE (cathepsin E)
- FLJ11292
- PAFAH1B3 (platelet activating factor acetylhydrolase 1b catalytic subunit 3)
- CDC42EP3 (CDC42 effector protein 3)
- CES3 (carboxylesterase 3)
- ANO10 (anoctamin 10)
- H2AC4 (H2A clustered histone 4)
- ASB1 (ankyrin repeat and SOCS box containing 1)
- HNRNPL (heterogeneous nuclear ribonucleoprotein L)
- LAGE3 (L antigen family member 3)
- ELMO1 (engulfment and cell motility 1)
- GAS7 (growth arrest specific 7)
- ARHGDIB (Rho GDP dissociation inhibitor beta)
- EPHA4 (EPH receptor A4)
- ANKRD2 (ankyrin repeat domain 2)
- GMPR2 (guanosine monophosphate reductase 2)
- COX6A1 (cytochrome c oxidase subunit 6A1)
- ACTR5 (actin related protein 5)
- FRAT2 (FRAT regulator of Wnt signaling pathway 2)
- GNAS (GNAS complex locus)
- EIF4EBP1 (eukaryotic translation initiation factor 4E binding protein 1)
- GTF2A1 (general transcription factor IIA subunit 1)
- CRK (CRK proto-oncogene, adaptor protein)
- ADCK2 (aarF domain containing kinase 2)
- CD86 (CD86 molecule)
- GRK3 (G protein-coupled receptor kinase 3)
- CDKL5 (cyclin dependent kinase like 5)
- ANKHD1 (ankyrin repeat and KH domain containing 1)
- FGFR2 (fibroblast growth factor receptor 2)
- DAXX (death domain associated protein)
- BMP5 (bone morphogenetic protein 5)
- CDC16 (cell division cycle 16)
- BMP1 (bone morphogenetic protein 1)
- ITGB5 (integrin subunit beta 5)
- DCAKD (dephospho-CoA kinase domain containing)
- GPATCH3 (G-patch domain containing 3)
- H2AC8 (H2A clustered histone 8)
- EGFL6 (EGF like domain multiple 6)
- GMIP (GEM interacting protein)
- BTN3A1 (butyrophilin subfamily 3 member A1)
- GABRG2 (gamma-aminobutyric acid type A receptor subunit gamma2)
- IFT122 (intraflagellar transport 122)
- DUSP3 (dual specificity phosphatase 3)
- ZC2HC1C (zinc finger C2HC-type containing 1C)
- MRM2 (mitochondrial rRNA methyltransferase 2)
- FUBP1 (far upstream element binding protein 1)
- FOLH1 (folate hydrolase 1)
- CCNK (cyclin K)
- APAF1 (apoptotic peptidase activating factor 1)
- GFI1B (growth factor independent 1B transcriptional repressor)
- DDX5 (DEAD-box helicase 5)
- HOXC4 (homeobox C4)
- ACTB (actin beta)
- C7 (complement C7)
- BCL6 (BCL6 transcription repressor)
- PRKACA (protein kinase cAMP-activated catalytic subunit alpha)
- CHRNA4 (cholinergic receptor nicotinic alpha 4 subunit)
- HPGDS (hematopoietic prostaglandin D synthase)
- GUCY1A2 (guanylate cyclase 1 soluble subunit alpha 2)
- CD47 (CD47 molecule)
- EED (embryonic ectoderm development)
- SMC4 (structural maintenance of chromosomes 4)
- COA1 (cytochrome c oxidase assembly factor 1)
- CALU (calumenin)
- LYRM1 (LYR motif containing 1)
- AMD1 (adenosylmethionine decarboxylase 1)
- COL5A1 (collagen type V alpha 1 chain)
- ARAP3 (ArfGAP with RhoGAP domain, ankyrin repeat and PH domain 3)
- DBN1 (drebrin 1)
- ATP8B4 (ATPase phospholipid transporting 8B4 (putative))
- ADGRE3 (adhesion G protein-coupled receptor E3)
- GDF2 (growth differentiation factor 2)

Gene list: CPC002 PC3 24H-fccp-10.0
